Set: Entecavir (monohydrate)_NCI-H661
Species: Homo sapiens
Database: Harmonizome dataset Tahoe Therapeutics Tahoe 100M Perturbation Atlas
Description: Entecavir (monohydrate) perturbation in NCI-H661 cell line (Tahoe Therapeutics)
Set type: drug perturbation
Association: gene-drug perturbation associations by differential expression of gene following drug perturbation
Measurement: gene expression by RNA-seq

Increased expression (100):
ZNF292, FNDC3B, TSC22D2, ZEB2, COL5A2, PHIP, ENAH, PUM1, MED13L, PEG10, STRN3, STAG2, PPP1R12A, PGAP1, PRTG, HNRNPU, RAPGEF2, DYRK1A, KMT2C, ZFAND3, USP25, PUM2, ITGAV, PRPF8, FUBP1,
CDC73, SMG1, EEF1A1, IGF2BP3, PICALM, PLPP1, RBPJ, HDAC9, NCKAP1, USP3, FOXP2, CHD7, MTF2, LRRFIP2, MEMO1, WSB1, NFAT5, SYNCRIP, ECT2, ZNF608, XPO1, MTCL1, VAPA, NDUFV2, CAMTA1,
TMEM64, CCNL1, TLK2, RHOH, TPD52, FOXJ3, NUP153, G2E3, CITED2, BRWD1, RERE, CAPZA2, CDC14A, ADAM9, HP1BP3, SHROOM3, GPCPD1, PCBP2, NRG1, EIF4G2, THOC2, OSBPL10, KIF13A, CCN2, GPC4,
PPP4R2, PHF21A, UBR5, PABPC1, DYNC2H1, PPP2R5E, MDN1, TLK1, CNOT4, RTTN, ANKRD33B, AP3B1, GLS2, TRA2A, CECR2, TJP1, CABLES1, PPP3CA, BCLAF1, INTS13, HNRNPH3, ELF2, ANXA1, POLR2B, DST

Decreased expression (100):
- VIM (vimentin)
- PTMA (prothymosin alpha)
- HSPA5 (heat shock protein family A (Hsp70) member 5)
- TMSB10 (thymosin beta 10)
- RPS16 (ribosomal protein S16)
- GAPDH (glyceraldehyde-3-phosphate dehydrogenase)
- CADM2 (cell adhesion molecule 2)
- HSP90AA1 (heat shock protein 90 alpha family class A member 1)
- HSP90B1 (heat shock protein 90 beta family member 1)
- RPS8 (ribosomal protein S8)
- RPS6 (ribosomal protein S6)
- COL11A1 (collagen type XI alpha 1 chain)
- PCLO (piccolo presynaptic cytomatrix protein)
- TPT1 (tumor protein, translationally-controlled 1)
- PCDH9 (protocadherin 9)
- HSP90AB1 (heat shock protein 90 alpha family class B member 1)
- ERBB4 (erb-b2 receptor tyrosine kinase 4)
- RPL19 (ribosomal protein L19)
- COL3A1 (collagen type III alpha 1 chain)
- ACTG1 (actin gamma 1)
- RPLP1 (ribosomal protein lateral stalk subunit P1)
- CDH6 (cadherin 6)
- RPL35A (ribosomal protein L35a)
- RPL31 (ribosomal protein L31)
- CTNNA3 (catenin alpha 3)
- PSMA7 (proteasome 20S subunit alpha 7)
- MDK (midkine)
- B2M (beta-2-microglobulin)
- RPS19 (ribosomal protein S19)
- RPL26 (ribosomal protein L26)
- ZC3HAV1 (zinc finger CCCH-type containing, antiviral 1)
- RPS21 (ribosomal protein S21)
- IMMP2L (inner mitochondrial membrane peptidase subunit 2)
- RPL11 (ribosomal protein L11)
- NPAS3 (neuronal PAS domain protein 3)
- SPAG9 (sperm associated antigen 9)
- CTNNA2 (catenin alpha 2)
- HMGB1 (high mobility group box 1)
- RPL12 (ribosomal protein L12)
- CALR (calreticulin)
- RPL5 (ribosomal protein L5)
- RPS27A (ribosomal protein S27a)
- ARL6IP1 (ARL6 interacting reticulophagy regulator 1)
- RPS12 (ribosomal protein S12)
- RPS25 (ribosomal protein S25)
- RPLP0 (ribosomal protein lateral stalk subunit P0)
- RPL34 (ribosomal protein L34)
- RPS13 (ribosomal protein S13)
- YWHAB (tyrosine 3-monooxygenase/tryptophan 5-monooxygenase activation protein beta)
- RPS24 (ribosomal protein S24)
- TMSB4X (thymosin beta 4 X-linked)
- RPL23 (ribosomal protein L23)
- RAD51B (RAD51 paralog B)
- MYL12B (myosin light chain 12B)
- ANKRD12 (ankyrin repeat domain 12)
- NACA (nascent polypeptide associated complex subunit alpha)
- GNAS (GNAS complex locus)
- FTL (ferritin light chain)
- RPS3 (ribosomal protein S3)
- RPLP2 (ribosomal protein lateral stalk subunit P2)
- CBX3 (chromobox 3)
- RPL37A (ribosomal protein L37a)
- EMP1 (epithelial membrane protein 1)
- S100A10 (S100 calcium binding protein A10)
- TAX1BP1 (Tax1 binding protein 1)
- FN1 (fibronectin 1)
- ERC2 (ELKS/RAB6-interacting/CAST family member 2)
- S100A9 (S100 calcium binding protein A9)
- CUX1 (cut like homeobox 1)
- LRRC4C (leucine rich repeat containing 4C)
- DCBLD2 (discoidin, CUB and LCCL domain containing 2)
- HSPB1 (heat shock protein family B (small) member 1)
- NAP1L1 (nucleosome assembly protein 1 like 1)
- RPL28 (ribosomal protein L28)
- MKI67 (marker of proliferation Ki-67)
- RPL37 (ribosomal protein L37)
- HNRNPA2B1 (heterogeneous nuclear ribonucleoprotein A2/B1)
- TTC3 (tetratricopeptide repeat domain 3)
- TUBA1B (tubulin alpha 1b)
- RPL27A (ribosomal protein L27a)
- ADGRL2 (adhesion G protein-coupled receptor L2)
- AKAP12 (A-kinase anchoring protein 12)
- HMGA2 (high mobility group AT-hook 2)
- DEK (DEK proto-oncogene)
- RPS2 (ribosomal protein S2)
- RACK1 (receptor for activated C kinase 1)
- RBMS3 (RNA binding motif single stranded interacting protein 3)
- HSPD1 (heat shock protein family D (Hsp60) member 1)
- EIF1 (eukaryotic translation initiation factor 1)
- RPL9 (ribosomal protein L9)
- TNRC6B (trinucleotide repeat containing adaptor 6B)
- AHNAK (AHNAK nucleoprotein)
- RPL4 (ribosomal protein L4)
- MORF4L2 (mortality factor 4 like 2)
- PARD3B (par-3 family cell polarity regulator beta)
- MT2A (metallothionein 2A)
- CDH19 (cadherin 19)
- CSDE1 (cold shock domain containing E1)
- RPS11 (ribosomal protein S11)
- KPNB1 (karyopherin subunit beta 1)
